ADRA2A knockdown 96h HCC515
Homo sapiens, Enrichr library L1000 Kinase and GPCR Perturbations

Set type: genes differentially expressed after knockdown, knockout, mutation or overexpression of the named gene
Resource: https://clue.io/

Up-regulated or higher (300):
GDI1, RREB1, RPL5, RARS2, CAD, SYNE2, ZNF839, MYO7B, VPS45, MYCNOS, ITIH5, SLC34A2, TSPAN9, RPS14, ST8SIA3, SLTM, PRPF3, ADAMTS9, SEC31B, MYH4, COL8A1, CERS6, DUSP8, CTTN, STRN,
AUNIP, FBXL15, RUNX2, MUSK, QTRT1, ZKSCAN5, ATP6V0B, ZPR1P1, GABRG2, TUBB7P, EGR1, PRDM2, SLC25A22, METTL17, OGG1, TRMT2B, ABCD2, ARFGAP1, MORF4L2, CAMKK2, RGS3, SCO2, TMEM214, PROC, FBXW4P1,
MVK, TAS2R4, RFC1, MYO15A, SCAMP2, LOC644450, HCAR3, PPARA, CRISP1, ERG28, IGLL3P, LRPPRC, MDH2, HSPB1, RNF40, RAD51, THAP7, IFNA16, RBM12, LOC100131298, RRAS, RAB9BP1, TTLL1, WDHD1, FRY,
ZC3H7B, FGFBP1, SPI1, ZNF157, SIRT5, LRRC3, MTFR1, AZGP1P1, HNF4G, DNAJA3, COA4, CCNK, PABPN1, RAB11FIP5, TMUB2, TAF15, DEFB1, ASNSD1, LCOR, TAF7, ESR1, GDAP1, AKTIP, TLN1, CWC25,
GUK1, NCOR2, ZNF696, PLD1, HNRNPK, WRNIP1, RPL19, PGAM1, GGA1, SNX29P2, ZNF576, NDE1, BTK, GUSBP11, ARL6IP1, TUBA1B, PREP, MFAP1, GTPBP10, ZCCHC2, MTAP, ANKRD34C, L2HGDH, GPLD1, SNX3,
CDK10, KIF14, LILRA1, HMGCR, SLC35E1, MSX1, KCNC3, ZNF780B, IL19, DNAJB2, OGA, SHMT2, LMTK1, UBIAD1, LOC100134713, IQSEC3, ATP1B2, SMIM8, AREL1, U2SURP, ERCC2, LZTS1, VEZT, APOB, POP5,
NPHP1, NAG18, ERC1, PCDH11X, SCRN3, PNN, RBMS2, PEX7, BCL7C, ACTR5, STK10, DPF3, QSER1, CINP, GNAI3, IL36RN, PPIP5K1, CHAC1, ITGB6, SLC5A12, BCL2, PLEK, MAGI2, BCKDK, HNRNPUL1,
USP2, LINC00588, SYMPK, PMCH, TNNI3K, KDELR1, HGC6.3, TRGV5, ISG20L2, CNTLN, WDR45B, AK4, TLR3, FAIM2, NFKB2, DBR1, FOXL1, NF1, CEP295, PRKAA1, ONECUT1, MED18, HIKESHI, SDR39U1, CHIA,
TACC1, HDAC3, GNB1, OVOL2, ORC3, KRT19P2, LBX1, PRRC2B, STX2, DLG3, STIMATE, IGKV1-5, DYNLT3, DDO, MVD, NUP93, FRAS1, SERPINB13, RAD17, TRPM3, PTTG2, DLC1, KRTAP4-7, GID8, SLC25A31,
ZNF81, SAMD14, COPS8, UBXN8, HTR2B, PMCHL1, ELOA2, TMEM94, GGCT, SGCB, TGFB2, NRAS, ZNF471, COPZ1, EEF1A1, AGAP2, TCF4, RPS18, SLC13A1, PCDHA2, KHDRBS1, ARFGAP3, RPL23A, ZNF142, SAXO6,
DCAF17, GID4, MORF4L1, IL18R1, EPN3, ZIC1, ACOT9, SMAD4, CCDC121, PDHA1, POLR2B, ARL2BP, PLA2R1, OIP5, MCF2, POLR2A, GRIK1, FFAR2, TRIM3, EXTL3, FAM224A, MEX3D, SOX2, CCDC15, DNAAF5,
CARD14, ROGDI, SAMD4A, RNF220, LSG1, TNFSF18, MPZL1, ZNF480, CCT6A, CACNA1F, ALDH3B2, WNT3, AKIP1, IFT54, CACNA2D1, ATP2B3, MRPL33, ZFP69B, MSL3, FOXE3, B4GALT1, RAB40B, HRH4, RPL41, FOXB1

Down-regulated or lower (300):
AANAT, ABCC3, ABHD6, ABI2, ABTB2, ACADS, ACOX2, ACP2, ADAM22, AHNAK, AKAP4, ALX3, ANGEL2, APOBEC2, APOF, ARAF, ARHGEF38, ARHGEF9, ARSL, ASIC4, ATP6V0A4, AVP, BAG2, BEST1, BMP8A,
BMPR1A, BORCS6, BRD3OS, C11ORF48, C11orf58, C9ORF38, CA14, CACNA1E, CACNB1, CACNG1, CAPN11, CATSPERG, CCDC134, CCT8L2, CD6, CDC20, CDK20, CDR2, CERT1, CFAP74, CHRNA3, CIAO2B, CKAP5, CLEC1B, CLK3,
CNNM1, COX7A2, CPSF1, CRYBB1, CRYGD, CYBRD1, CYP2C19, CYP39A1, CYP3A43, DALRD3, DCAF7, DDB1, DDX52, DGCR11, DIAPH1, DLEC1, DNAAF8, DNAH7, DNAJB14, DR1, DUSP6, DYM, EDAR, ENOX2, ESRRB,
ETV3, FAM186A, FAM215A, FAN1, FANCC, FCN2, FHL2, FOXI1, FOXN3-AS2, FSCN3, FUBP3, FZD9, G6PC2, GABPB1, GABRQ, GALR3, GATA1, GBX1, GCC2, GDF5, GEMIN8, GFRA3, GHSR, GLRA2, GMPS,
GOLPH3L, GPR132, GPR137, GRIK4, GRK1, H2AC25, HDDC2, HDGF, HESX1, HGH1, HOXA5, HOXB8, HPS1, HRC, HS2ST1, HSPA1L, HSPB8, HTR1B, HTR4, IGF2R, IGHA1, IL1RAPL2, IL36A, IL9R, INPP5D,
INTS14, INTS6, INTS7, KANK1, KCNIP2, KCNJ10, KCTD5, KDM1A, KIFC1, KIR3DX1, KRT31, KRT37, LALBA, LAP3, LCAT, LCN1, LEF1, LENEP, LGALS8, LIMK2, LMOD1, LOC100128640, LOC79999, LPCAT4, LSM14A,
MAP2K1, MEAK7, MELTF, MKRN3, MLLT3, MMP19, MPL, MS4A2, MSRA, MTA2, MTNR1A, MTSS2, MYL11, MYL4, NCR1, NEUROG2, NIPAL3, NPAP1, NPBWR2, NRG1, NTN1, NUBP2, NUP88, OBSCN, ODF1,
OR10C1, OR2F1, OR2H1, OR3A2, PACC1, PACS1, PARM1, PASK, PCCA, PCDHA5, PCSK1N, PCYT1B, PER3, PHACTR4, PHF3, PHLDA2, PIGC, PIK3R3, PIWIL2, PKMYT1, PLA2G3, PLXNB3, PNMA2, POU3F4, POU6F1,
PP14571, PPP1R3D, PPP1R7, PPP3CA, PRAF2, PRAMEF11, PROCR, PRPF18, PSMA3, PSMC5, PSPN, RAI1, RALGAPA1, RASL10A, RBMY2FP, REL, RFPL2, RGS13, RHOC, RND3, RNF13, RPL13A, RPL28, RPL3L, RPS6KA4,
SARDH, SCNN1D, SDC4, SEC14L4, SEMA4G, SEMG1, SETMAR, SHH, SIGLEC9, SLC15A1, SLC1A7, SLC22A1, SLC49A3, SLC52A1, SLC5A5, SLC5A7, SMCP, SNRPC, SOX14, SPA17, SPACA1, SPTB, SRY, SSNA1, ST20,
STX1A, SYDE1, SYT5, TAAR3P, TAB1, TACR1, TACR3, TBX2, TCEAL2, TCTA, TEX10, THAP3, THNSL1, TK2, TLE1, TMEM238L, TMEM50A, TNNI2, TOP2B, TPR, TRAK2, TRIM33, TRPM8, TSSK1B, TSSK2,
TTI2, TULP1, TULP2, TXNRD2, UBC, UCP3, USF2, UTP25, VIPR2, VWF, WIPI2, WNT1, WNT6, WTAP, WWP2, YPEL1, ZC4H2, ZDHHC13, ZIC4, ZMYND10, ZNF148, ZNF16, ZNF292, ZNF423, ZNF467
